Organism: Homo sapiens
Source: Enrichr library LINCS L1000 Chem Pert
Set type: genes differentially expressed after treatment with a drug or compound
Resource: https://clue.io/

Up-regulated or higher (16):
- ATP6V1C1 (ATPase H+ transporting V1 subunit C1)
- BTF3P11 (basic transcription factor 3 pseudogene 11)
- C2CD5 (C2 calcium dependent domain containing 5)
- CCL5 (C-C motif chemokine ligand 5)
- CDHR1 (cadherin related family member 1)
- COCH (cochlin)
- EHMT1 (euchromatic histone lysine methyltransferase 1)
- ERLIN1 (ER lipid raft associated 1)
- GTSE1 (G2 and S-phase expressed 1)
- IFNW1 (interferon omega 1)
- IL22RA1 (interleukin 22 receptor subunit alpha 1)
- KERA (keratocan)
- NUBP2 (NUBP iron-sulfur cluster assembly factor 2, cytosolic)
- THAP11 (THAP domain containing 11)
- TRIM13 (tripartite motif containing 13)
- ZNF132 (zinc finger protein 132)

Down-regulated or lower (19):
ENOPH1 CDC16 FOLH1 DNTTIP2 ADGRE3 TRAM2 LSR AKT1 CADM4 DNAJC1 AMD1 AAK1 EIF4B STAT5B APAF1 GABRG2 LAMP5 CDKN2D COL5A1

Gene list: CPC006 HCC515 24H-lonidamine-177.6
